Neuron-Derived Estrogen Neuroprotection Ischemic GSE143836 1
Mus musculus, Enrichr library RNAseq Automatic GEO Signatures Mouse

Study: GSE143836
Set type: genes differentially expressed between conditions of a GEO RNA-seq study

Up-regulated or higher (250):
Pdia3, Smc2, Srsf6, Clk1, Pdp1, Pik3ca, Ccng2, Psd3, Rbm26, Dusp19, Pdcl, Atp2c1, Abcb7, Dnajb6-ps, Zbtb35, Dio2, Zfr, Tns3, mt-Atp6, Rpl30-ps10, Synj2bp, Zdhhc20, Rbbp5, Pde1a, Pdia6,
Map4k3, Gnpda2, Washc4, Htra1, Gdap2, Nrp1, Zfp638, Zfp24, Zbtb11, C1ql3, Gm15459, Ttc14, Klhl2, Gm8355, Adipor2, Map7, Dnajb1, Nemf, Mef2a, Spire1, Ahsa2, Brd10, Tnks2, Itch, Gm10145,
Ube2w, Elovl4, Dock11, Daam2, Larp4, Usp54, Fbxl3, Dnaja1, Zhx3, Fktn, Luc7l, Gpr17, Itpr1, Zfp260, Epyc, Ddx5, Capza2, Tardbp, Txlng, Cnot7, Cdc50a, B3galt5, Chrm3, Fam107a, Hcfc2,
Senp7, Neto2, Zfp871, Dnaja4, Clvs1, Mtmr1, Lrrn1, Mertk, Papola, Zfp397, Ythdc1, Uhrf2, Hspa5, Nebl, Etnppl, Ahctf1, Stam, Nudt21, Npy2r, Golm2, Prr14l, Zmym1, Srek1, Paqr8, Zfp968,
Calb1, Top1, Dock10, Otud7b, Dpp8, Gm14305, Khsrp, Spred2, Spast, Itgad, Scn3b, Cbll1, Rbl2, Anln, Setd7, Slc44a1, Itga4, Sgk3, Ogt, Gm10123, Upf2, Tub, St18, Pip5k1b, Rtp1,
9330159F19Rik, Rnf128, Hrk, Rin2, Fkbp5, Gm12669, Pcdh20, Hmgn5, Etv1, Fmo2, Gmfb, Cdc37l1, Prdm2, Exoc6b, Bmal1, Hspa4l, Bhlhe22, Ermn, Tra2a, Tsga10, Lct, Zfp933, Usp45, Btaf1, Cpm,
Ak3, Rasd1, Dapk1, Cntnap5c, Nek1, Pnisr, Gpr161, Usp25, Homer1, Rps12-ps4, Kctd6, Myef2, Zhx1, Chordc1, Pter, Spred1, Ppfia2, Sirt1, BC030336, Kpna4, Ppp4r4, Pcmtd1, Rbm12b2, Gm6089, Nr4a2,
Nanp, Khdrbs3, Pxylp1, Mal, Gm14586, Pdia4, Smim15, Srsf10, Lcorl, Ubxn2b, Pcmtd2, Picalm, Arhgap12, mt-Nd3, Kdm7a, Tial1, Cblb, Snrnp48, Rmnd5a, Tmem68, Aph1b, Ppp1r16b, Tmem106b, Ap1s2, Eps15,
Dhx33, Als2, Pip4k2a, Ndrg1, Raver2, Cyb5r4, Gm9755, St6gal2, Abl2, Rnf2, Plin4, Slc44a5, Tasor, Fxr1, Rock2, Hnrnpc, Lman2l, Mturn, Arhgef10, Arl6ip1, Spry3, Ccdc117, Zscan26, Hspa8, Nxt2,
Gria2, Zbtb16, Zfp280d, 4930447C04Rik, Homer2, Fam91a1, Hsph1, Gpt2, Akirin1, Rab8b, Ivns1abp, Bcl6, Pkp2, Ccdc85a, P4ha1, Chka, Tmem33, Ppm1e, Usp33, Echdc1, Prpf4b, Rap1a, Atxn7, Arl5a, Sh3bp5

Down-regulated or lower (250):
Romo1, Rprml, Gm16867, Cbarp, Nupr1, Il1r1, Hbb-bs, Pik3r6, Zfp268, Cav1, Rasgef1b, Tbc1d8, Tmod1, Arhgdib, Arhgdig, Stmn3, Atp13a2, Abhd16a, Kit, Plcd3, Slc16a11, Uqcrq, Map1s, Rpl12, Adgrb1,
Cd247, Angptl2, Ppp1r1a, Amn, Crip2, B4galnt4, Igfbp4, Cd276, Vgf, Ctxn3, Hbb-bt, Gm15583, Ciart, Rbm3, Chpf2, Stard10, Pld3, Gm6485, Ecel1, Plec, Rnf126, Acap3, Vars1, Olfm2, Ly6h,
Tgfbi, Tmem252, Opalin, Uchl1, Iglon5, BC029214, Fbrsl1, Lgi4, Entpd4b, Dok5, Atf5, Zbtb45, Rps6ka4, Tril, Rpl8, H2-Q2, Insig1, Gadd45b, Atp4a, Igfbp6, Eif6, Cdk5rap1, Mvk, Mrps34, Plppr3,
Ftl1, Tshz2, Gm3739, Gapdh-ps16, Gipc1, Akt1s1, Rnf208, Blvrb, Rhbdl1, Myh7b, Grik5, Epha8, Slc45a1, Gbp3, Pth1r, Slc12a9, Tmed1, Pgam1-ps2, Vwa5b2, Frs3, Pcsk1n, Plcd1, Ccn1, Slc7a5, Lrrc24,
Erf, Esyt1, Snai1, Col23a1, Ndufs7, C1qtnf4, Vstm2l, Celsr2, Micall2, Tomm6, Fancc, Plxnd1, Trnp1, Fndc10, Gm8213, Tagln2, Lrfn4, Tst, Lmtk3, Entpd4, Gpr153, Nrxn2, Sdr39u1, Vmac, Dact2,
Lingo1, Haghl, Ddah2, Adrm1, Lrfn1, Ap2s1, Lgi2, Tmem160, Plbd2, Rpl27, Gm11223, Cenpb, Rtl8a, Gm13835, Hba-a1, 1700037C18Rik, Col6a2, Adgrb2, Arhgap36, Sema4a, Bmyc, RP24-229E19.1, Arhgef4, Sh3bgrl3, Lsp1,
Kcns1, Cybb, Pop7, Ltbp3, Jsrp1, Gsta2, Ache, Dusp26, Rabac1, Cebpd, Tspan4, Xaf1, Rplp1, Creb5, Rex1bd, Ndufaf3, Dnah6, Zdhhc8, Wnt9a, Pnpo, Cox5b, Rps2, Slc5a5, Tbx2, Tmem86a,
Ddo, Dhx34, Scrt1, Lmna, Tm4sf1, Fos, Lypla2, Klhl40, Tpgs1, Akap12, Rbx1-ps, Adam33, Akt2-ps, Igsf21, Syt15, Dpm3, Palm, Ttr, Rps10, Kcnj4, Cux2, Tacr1, Amd-ps3, Metrn, Man2b2,
Rplp2, Eml2, Gadd45g, Sgsm2, Tgfb1i1, Psmb10, Cirbp, Mrps26, Itgax, Efemp2, Dlgap3, Gtpbp6, Hba-a2, Rpl36, Begain, H1f10, Ntmt1, Rpl10a, Pkig, Rplp0, Tymp, Junb, Kcng1, Rell2, Slc38a3,
Gm37240, Rps19, Amdhd2, Ndn, Tmem181b-ps, Gm7276, Mfsd12, Igflr1, Fgfrl1, Ano8, Slc61a1, Slc22a17, Shd, Rbck1, Slc25a10, Doc2a, Krt9, Gbp2, Dlk1, Yif1b, Prr7, Sertad1, Kcnh3, Gucy2g, Emx1
